Organism: Homo sapiens
Source: Harmonizome dataset NIBR DRUG-seq U2OS MoA Box Gene Expression Profiles
Set type: drug perturbation
Association: gene-drug perturbation associations by differential expression of gene following drug perturbation
Measurement: gene expression by RNA-seq

Increased expression (57):
- RHOG (ras homolog family member G)
- TUBB (tubulin beta class I)
- MYL6 (myosin light chain 6)
- PPDPF (pancreatic progenitor cell differentiation and proliferation factor)
- TRAPPC1 (trafficking protein particle complex subunit 1)
- GAPDH (glyceraldehyde-3-phosphate dehydrogenase)
- CALR (calreticulin)
- KRT17 (keratin 17)
- TIMP1 (TIMP metallopeptidase inhibitor 1)
- HRH3 (histamine receptor H3)
- SCN4A (sodium voltage-gated channel alpha subunit 4)
- PRAF2 (PRA1 domain family member 2)
- EIF5AL1 (eukaryotic translation initiation factor 5A like 1)
- MOGS (mannosyl-oligosaccharide glucosidase)
- CD81 (CD81 molecule)
- MFAP2 (microfibril associated protein 2)
- CLU (clusterin)
- COX8A (cytochrome c oxidase subunit 8A)
- ARFGAP2 (ARF GTPase activating protein 2)
- CSDC2 (cold shock domain containing C2)
- SEC61A1 (SEC61 translocon subunit alpha 1)
- MTSS1 (MTSS I-BAR domain containing 1)
- GABARAP (GABA type A receptor-associated protein)
- SNRPB (small nuclear ribonucleoprotein polypeptides B and B1)
- TMEM109 (transmembrane protein 109)
- PAFAH1B3 (platelet activating factor acetylhydrolase 1b catalytic subunit 3)
- SCO2 (synthesis of cytochrome C oxidase 2)
- SRMS (src-related kinase lacking C-terminal regulatory tyrosine and N-terminal myristylation sites)
- NDUFA3 (NADH:ubiquinone oxidoreductase subunit A3)
- TCEA2 (transcription elongation factor A2)
- PTOV1 (PTOV1 extended AT-hook containing adaptor protein)
- ACOT2 (acyl-CoA thioesterase 2)
- CD151 (CD151 molecule (Raph blood group))
- SLC3A2 (solute carrier family 3 member 2)
- SH3BGRL3 (SH3 domain binding glutamate rich protein like 3)
- SLC29A1 (solute carrier family 29 member 1 (Augustine blood group))
- CPNE1 (copine 1)
- GRN (granulin precursor)
- PPP4C (protein phosphatase 4 catalytic subunit)
- CCNE1 (cyclin E1)
- SPATC1L (spermatogenesis and centriole associated 1 like)
- EHD1 (EH domain containing 1)
- ATP6V1F (ATPase H+ transporting V1 subunit F)
- BOP1 (BOP1 ribosomal biogenesis factor)
- RRP9 (ribosomal RNA processing 9, U3 small nucleolar RNA binding protein)
- CTSB (cathepsin B)
- KEAP1 (kelch like ECH associated protein 1)
- TWNK (twinkle mtDNA helicase)
- FXR2 (FMR1 autosomal homolog 2)
- PRR11 (proline rich 11)
- SENP1 (SUMO specific peptidase 1)
- PYGB (glycogen phosphorylase B)
- GPC1 (glypican 1)
- PCSK1N (proprotein convertase subtilisin/kexin type 1 inhibitor)
- FSTL3 (follistatin like 3)
- EDF1 (endothelial differentiation related factor 1)
- MEGF11 (multiple EGF like domains 11)

Decreased expression (377):
PCLAF, RPS12, RPS17, LRRC37B, TMSB10, SWI5, RPL9, LIN7C, EID1, RPS8, DCUN1D5, RPS4X, RPS27A, RPS23, HERPUD1, RPL12, MTOR, DNAJC25-GNG10, AJUBA, RPL10L, TYMS, CHCHD2, RPL27A, METTL5, PRPSAP2,
RAB5IF, PFDN5, TRIM32, SLC25A3, RXYLT1, RPL23, SRSF10, RAN, EIF3L, IMMT, PDHB, RPS16, SRSF3, EIF3I, TCOF1, RPL4, BEST1, RPS3A, MAGEA3, MTHFD2, EEF1A1, PLEKHA8, SDC2, RPL30, HNRNPC,
THAP12, PTGES3, CEBPG, PCNP, UBE2D3, COA4, PGK1, RAB32, IER3IP1, UTP6, ERBIN, RPS6, POLR2K, ATP5F1E, DNAJA1, TPI1, FAR1, TOMM7, CALM2, EIF1, ANXA3, LETM2, MRPL41, RPS20, SDHD,
UQCRQ, PPP1CC, NBEAL1, PRDX3, MCMBP, CASP6, SACK1D, SEPTIN11, GNAI3, COX14, CDK14, FAM91A1, ATP5F1B, EIF4E, LDHA, TXNL4B, TPT1, LSM3, AK1, RPL32, RPS13, RBM15B, ASPH, NFKBIA, CCT4,
OSER1, SKP1, DHX36, FTH1, RAB21, GOLT1B, RPL34, DCTN3, NDUFA12, RC3H2, SRP14, CTDSPL2, PPCDC, RPL35, RSL24D1, BCL2L11, SRP9, ZNF451, CDC42, RPL6, TRIM26, DHRS7, CBX3, FIZ1, PLAGL2,
CSE1L, TMPRSS4, CLOCK, ZNF90, COMMD7, TMED3, C4orf46, CYSTM1, GRID1, TXNL4A, TRIM37, TRAM1, PRKAB1, PURB, RPA3, API5, MKKS, HSPD1, NDUFS6, ENOPH1, LAP3, LDHB, SUDS3, RPL27, FNTA,
DAD1, EIF3M, SPC25, JPT1, OCIAD1, APH1B, GOLGB1, RPL19, CASP3, ERVK3-1, DDX5, MAPK8, NUDT5, ARHGEF12, ROCK1, UBE2E3, TUBA1A, AREL1, COX7A2, C8orf76, HMGN3, TRIM39, GTF2H1, DBI, WRAP53,
RPL31, MOB4, RAB29, REXO2, COPS9, PEX13, ELP6, NR1D1, RPL7, MSL3, TXN2, SELENOH, RPS24, MRPL33, KRT10, LSM12, STOML2, ARFGAP3, NAA40, TIA1, CLPTM1L, RNF7, MRPS16, BAG2, KATNAL1,
SRSF7, SUN3, DUSP11, FKBP1A, RAP1B, ERRFI1, GTF3A, ECHDC1, LSM5, NGDN, UQCR10, RHOQ, MTMR12, CEP55, TRIP12, NDUFS2, SEC13, RPS10, APEX1, LRR1, KIF4A, CDKAL1, CTNNAL1, SELENOW, SENP6,
FOXRED1, NAXD, RBX1, ZNF143, TPGS2, SSU72, BCL11B, PRKD1, BTBD1, ADORA2B, COA7, ACAA2, NDUFA6, DEPDC1, AMFR, RFK, TIMM8B, SHPK, NPM1, SRR, GLCE, MAGEA12, EBNA1BP2, RPL37, SLC23A1,
PSMD2, SAAL1, OIP5, PRRC1, NFKB1, GPR107, RPL23A, NIPA1, CHCHD1, PSMA5, DROSHA, MTCH1, SETX, COTL1, SNX7, PALLD, NDUFB2, TOMM6, FSTL1, CZIB, REPS1, PRPF38A, MRPL35, RIPK2, TOP2A,
RPL3, DSCC1, ATG4D, STX16, KTN1, CIAO2A, CCDC90B, RPL26, AP3S1, TBC1D13, FARS2, USP13, TUBB6, PSMG3, ZWILCH, KDM3B, SH3GLB1, MRPS7, MAP1LC3B, TMEM70, DNM1L, CALM1, SON, DCTN5, CAMK2N1,
EPHB4, MCUB, MIOS, ATP5MC3, LRCH3, B3GNT4, CRLS1, MYL12A, PRAME, PPM1A, TALDO1, ID1, LINS1, TMEM225B, SYT12, USP4, FOXF2, MPP2, DPM1, VTI1B, PIP5K1A, EZH2, GJD3, TRAPPC2L, DNAJC5,
XXYLT1, PPP2CB, ZBED8L, NPC1, PATL1, RAB40B, APOBEC3B, GXYLT1, AIG1, PCNA, EPS15, NSA2, DNAJA2, XAGE1A, B2M, CMC1, SLC25A5, PPA1, STYX, ERCC6, EXOSC3, SSRP1, BORCS6, SIGIRR, RPL7A,
MASTL, PFKFB4, STRBP, PTTG1, TOMM20, MBD6, SRSF2, COX6C, AMIGO2, RPS21, LBR, XRCC6, ACYP1, RBMS2, HLA-DQB2, NDUFB9, DHRS2, PRPS2, LAMTOR3, MAGEA1, TBCCD1, ZNF138, GPBP1, BIRC5, CRACR2A,
ZNF689, ATP5PB

Gene list: AF-01-FE42_0.1uM
Dose=0.1uM, 5-ethoxy-N,N-dipropyl-3,4-dihydro-2H-thiochromen-3-amine, 5-HT1A Receptor Agonists targeting HTR1A (Novartis, 10336715)
Link: https://pubchem.ncbi.nlm.nih.gov/compound/10336715
